Organism: Homo sapiens
Source: Enrichr library Disease Perturbations from GEO
Set type: genes differentially expressed in disease samples or models against controls
Resource: http://www.ncbi.nlm.nih.gov/geo/

Up-regulated or higher (316):
ABAT, ACTR3, ADA2, AIDA, AK3, ALDH1A1, APOC1, APOE, ARHGAP18, ARL5A, ARL6IP5, ARMC1, ARPC3, ASNSD1, ASS1, ATP5F1A, ATP5F1C, ATP5F1E, ATP5MK, ATP5PF, ATP6V1E1, BBLN, BEX2, BEX3, BEX4,
BIRC2, BORCS7, C1QA, C1R, C3, CALM2, CAPZA2, CCL19, CCN1, CCN5, CCNG1, CCT2, CCT3, CCT8, CD55, CD59, CD74, CEBPZ, CFHR1, CFI, CLTC, COMMD6, COPB1, COPS2, COPS5,
COX6C, COX7B, COX7C, COX8A, CPB1, CTNNAL1, CTSO, CWC15, CXCL14, DDR2, DDX1, DDX5, DEFA3, DEK, DLK1, DNTTIP2, DYNC1I2, DYNLT1, DYNLT3, EBAG9, ECI2, EEF1A2, EEF1B2, EFEMP1, EID1,
EIF2A, EIF2S2, EIF3E, EIF3H, EMB, EMC2, EXOC1, GALNT1, GASK1B, GDI2, GINM1, GJA1, GLO1, GLRX, GNG10, GOLM2, GPBP1, GSTA1, GTF2IP1, HAT1, HBD, HEXB, HIBCH, HIF1A, HLA-DMA,
HLA-DMB, HLA-DPA1, HLA-DQA1, HLA-DRA, HLA-DRB1, HLA-DRB5, HLTF, HMGB1, HMGN1, HNRNPA1, HNRNPA1P10, HSBP1, HSD17B11, HSD17B6, HSP90AA1, HSP90B1, HSPA8, HSPA9, HSPB1, HSPD1, HSPE1, HSPH1, HTR2B, IARS2, IFI30,
IFIT1, IL6ST, ITGAV, KCTD12, KIF5B, KIFAP3, KTN1, LAP3, LDHA, LDHB, LOC100133583, LUM, LY6E, LY96, LYZ, MATR3, ME1, MEST, MFSD1, MGARP, MICU2, MIMS2, MNDA, MRC1, MRFAP1,
MRPL1, MRPL3, MRPL33, MT3, MTPN, MYL12B, MYL6, NACA, NAP1L1, NAP1L3, NARS1, NCOA4, NDUFA1, NDUFA12, NDUFA13, NDUFA5, NDUFB1, NEK7, NIPSNAP2, NME7, NOP58, NPC2, NPM1, NR1D2, NSA2,
NUCLEOLIN, ODAD3, PABPC1, PABPC3, PAIP2, PAPSS2, PCP4, PDCD10, PDGFD, PDK4, PDP1, PEG3, PENK, PFDN5, PGRMC1, PHACTR2, PLIN3, PLS3, PNPLA8, PPA1, PPIA, PPP1CC, PRDX4, PSAP, PSMA4,
PSMC6, PSMD14, RAB31, RAC2, RAP1B, RBP1, RDX, RGS2, RHCG, RHOU, RNASE1, RND3, RNF13, ROBO1, RPL13AP6, RPL15, RPL17, RPL19, RPL21, RPL22L1, RPL23, RPL23A, RPL24, RPL26, RPL31,
RPL34, RPL35A, RPL36A, RPL36AL, RPL39, RPL4, RPL6, RPL7, RPL9, RPRM, RPS12, RPS14P3, RPS20, RPS21, RPS23, RPS24, RPS25, RPS27A, RPS29, RPS3A, RPS4X, RPS6, RPS7, RSL24D1, RTRAF,
RWDD4, S100A8, SARAF, SCG5, SCRN1, SDCBP, SEC31B, SEC62, SELENOM, SELENOP, SELENOW, SEM1, SERINC1, SERINC5, SERPINA5, SF3B6, SGCE, SH3BGRL, SHLD2, SLC25A5, SLC26A2, SLC38A2, SLC39A10, SLC40A1, SLIRP,
SLIT2, SLITRK4, SLPI, SMIM15, SMIM26, SNHG6, SNRPD2, SPARCL1, SPOCK1, SRP14, SRP9, SSB, ST3GAL5, STAG2, SUB1, SULT2A1, TAF7, TAX1BP1, TCEAL3, TCEAL4, TCEAL9, TMA7, TMEM176A, TMSB10, TMSB4X,
TOMM20, TOMM7, TRAPPC8, UGCG, UGP2, UQCRB, UQCRQ, VBP1, VCAM1, VCAN, VPS26A, WASHC4, XIST, YWHAB, YWHAQ, ZC3H15

Down-regulated or lower (284):
AOC3, SRPX, FBXO21, LONRF2, CCN3, TIMP3, MT-ND4, CEBPB, RPS2, CYP21A2, IFITM3, CYP11B2, RPL13A, MYL9, ATP1B3, HSPA1A, GNG5, PRXL2B, SOAT1, NBPF10, APOD, OAT, HSPA1B, RPL7A, EGR1,
MT1H, GNB1, NDUFB4, HERPUD1, OAZ1, GAPDH, MT-ND2, AKR7A2, NBPF15, H3P6, IRF2BPL, STAR, LDLR, TH, RPL8, RTL8C, RPS5, JTB, YWHAG, CHCHD2, ACTA2, A2M, TOB1, DANCR, FOSL2,
CYC1, RACK1, CTSA, DDB1, DHCR24, CERS2, PNMT, GABARAPL1, WFDC1, MSMO1, TXNIP, ANXA5, ACADVL, NEAT1, SOD1, CSRP1, ACTG1, VAMP3, MIR1244-3, CYP11B1, NFKBIA, PEBP1, RPS11, SLC25A6, RAB5IF,
TGFBR3, TNS1, MTCH1, GSTM2, LOC728175, LOC100507625, IGFBP6, GPI, TMEM50A, SRPRA, GLRX5, PABPC4, NHSL3, PCBP1, PPIF, HBA1, CAT, RNASEK, ZNF331, MT1F, PLP2, SLC25A3, TM7SF2, SCAP, CDKN1C,
NOP10, DYNLL1, IGK, NDEL1, LGALS3BP, SH3BP5, NR4A2, PLAT, NBPF9, PPIB, SRRM2, ISCU, CUTA, IDH1, HSD3B2, NPC1, TAGLN, MALAT1, RPLP1, HOXA5, RPL13, COL15A1, KCNN2, H19, HLA-A,
SCARB1, GABARAP, C4A, ALDH2, DNAJA3, RPS4Y1, COLEC11, MRPL53, TAX1BP3, CD99, PINK1, BST2, IFITM1, LOC114224, PGM1, C7, MT-ND3, PNRC1, FBLN5, SEC14L1, DCN, AHCYL1, CHGA, ARMCX2, ECH1,
HNRNPAB, HNRNPA3, SLC47A1, TXNDC5, COX7A2L, GSTM1, IGHG2, CAPNS1, PRPF8, IGFBP5, BSG, NOP53, GSTA4, P4HB, ARMCX6, ATF4, ID1, FAU, PAM, MT-CO1, MT2A, NBPF14, EIF3CL, RPS17, RPS9,
MKNK2, DNAJB1, MGST1, PRDX1, AADAC, ATP6V0C, RARRES2, SLCO2A1, IGFBP7, ADIPOQ, MLEC, NME1-NME2, ALAS1, LSS, YBX3, MT-CO3, HOXC6, SCD, LAPTM4A, CSNK2B, EIF1, YBX1, RPLP0, MRPL49, CFL1,
PLPP3, MEG3, GPX3, TUBB, TKFC, FDFT1, MRAP, DCAF6, RASD1, PKD1P1, UBA52, TMEM147, RPL3, HBB, MT1X, MTFR1L, MT1E, KDM5D, FDX1, PLPP1, RPL41, DCAF12, HEBP2, GNAS, MT-CO2,
SGK1, BGN, PTRHD1, TIMP1, PHB2, SSR2, EPHX1, GPAM, UBB, RPS26, ABCB4, GPX4, CYP17A1, CIMIP2B, ALKAL2, RPL29, FTX, HMGN2, RPL10, POR, CYSTM1, EEF2, FADS1, EPAS1, ZNF275,
MGP, PPP2R1A, LOC100506966, CS, TUSC1, VAT1, LONP1, TMEM97, IFITM2, MT1HL1, HINT2, FABP4, PARK7, RPS15, CYB561A3, JUND, POLR2J, TUBA1C, EEF1G, DGAT1, TUBB4B, COL4A2, STUB1, TPI1, LOC100505584,
NQO2, TST, OLFML3, G0S2, GRAMD1B, DHCR7, SURF4, SRRM1, CYP11A1

Gene list: Cushing Syndrome C0010481 human GSE4060 sample 1
Study: GSE4060
